# Eplerenone

Organism: Homo sapiens
Source: Harmonizome dataset DeepCoverMOA Drug Mechanisms of Action
Set type: drug perturbation
Association: gene-small molecule associations by differential expression of gene following small molecule perturbation
Measurement: protein expression by mass spectrometry

A steroid acid ester that has formula C24H30O6. (Chemical Entities of Biological Interest Ontology, CHEBI_31547)

High expression (100):
ZNF175, B2M, KMT2B, PIP, CFD, MT-ATP6, ZCCHC24, CEP104, CD81, NR1D2, TEN1, ZNF483, PPP3CB, TMEM14C, ZNF503, PLEKHH2, FKBP1A, TBC1D14, FBLIM1, S100A2, TMEM64, SPPL3, PTPRB, IRS2, COL14A1,
POLR2K, LMCD1, PPT2, MEST, SPCS1, TMCO1, PLEKHJ1, MYZAP, HEXIM1, CC2D2A, GGT2P, TM2D3, DYRK2, CNTLN, RPL30, TRIM23, GNAI2, HIPK3, ZNF362, TSN, ZNF317, VAMP8, JOSD1, DCAF12, BPTF,
LMF1, KCTD5, PRXL2A, MYH3, RTN4RL2, ABHD13, ZC3H12A, PGAM1, YBEY, PAH, OTC, TNFAIP1, MPHOSPH6, HMGB2, LIPT1, SARDH, PRDM4, ZNF761, SLC2A4RG, RPS26P11, RAB30, DCBLD1, TTC14, IMMP2L, TMEM63A,
ZNF226, SOCS7, ARG2, MAT1A, RIBC2, CFAP410, RPL32, PAFAH1B2, SEC61A1, AUNIP, CRTC3, FHIP1A, ICOSLG, NUCKS1, SRRD, ZNF729, HTD2, MARCHF7, RNASE4, MSX1, PRKCH, RTN2, FAAP24, TSLIG3B, BHLHA15

Low expression (100):
HSH2D, TMEM39B, MYO1G, ABTB1, ODF2L, ZBED2, SDR16C5, RBPJL, CALD1, ABHD3, SVIP, EPHA1, VASN, ALG3, ABLIM3, LRP10, RNASET2, NDFIP2, ANKRD46, FZD7, MFSD6, ALDH1L1, BLOC1S5, MRM2, AFG1L,
P2RX4, NAA38, TGFB1I1, TRAF3IP2, LMOD1, SATB2, BBS1, ADGRV1, NUDT14, FBXO44, MISP3, KLHL29, PHYH, DYSF, PTPRD, C14orf119, PPP2R5B, RPGR, PLEKHG5, KMT2C, LRRC58, PITX1, ROR1, ENOX2, PITPNM2,
FAM110C, YPEL5, TSTD1, MEX3A, TOMM5, TACSTD2, RAB28, SLC71A2, SDHAF4, WSB2, MBP, MSRB2, KIZ, RANBP17, UTP23, AASS, ID1, GSKIP, SLC38A12, PTPRU, LAPTM4A, MAP3K1, ERCC8, FXR1, SOX12,
MID2, MID1IP1, EVA1C, TRPM7, CUTA, SYCP1, NRP1, NOTCH3, KDM5B, SRD5A3, GAB1, HDAC5, PYGM, POMT1, RASSF8, YBX3, SLC25A28, POLR2M, SPRYD3, FN1, DDIT4, ZNF296, ALDH1A1, ADIRF, FHIT

Link: https://pubchem.ncbi.nlm.nih.gov/compound/443872
